Organism: Mus musculus (genes given as human orthologs)
Source: ChEA3 benchmark signatures
Content: genes that go up after a single transcription factor is knocked out, knocked down or overexpressed (GEO study)

Genes (331):
ABCD3, ACTG1, ACTN4, ADAMTS1, ADGRG6, ADGRG7, AFDN, AKR1A1, ALCAM, ALDOC, AMBP, ANAPC13, ANKRD1, ANP32A, ANXA13, ANXA2, ANXA3, ANXA4, ANXA5, APLP2, APOC1, APOE, APP, ARL1, ARL6IP1,
ARPP19, ATF3, ATP1A1, ATP1B1, ATP5IF1, ATRX, B4GALT6, BAG1, BCAP31, BCHE, BEX1, BEX3, BICC1, BMPR2, BTG2, CADM1, CALM2, CALU, CANX, CAPNS1, CAPSL, CARMIL1, CAT, CCN1, CCND1,
CCSER2, CD14, CD164, CD24, CD2AP, CD81, CD9, CDC42BPA, CDH1, CDK19, CDO1, CGNL1, CHKA, CLDN4, CLDN6, CLDN7, CLK1, CLMN, CLPS, CLTC, CLU, CNOT1, COX6B1, CP, CPB1,
CPEB4, CROT, CRP, CSRP1, CTNNA1, CTNNB1, CTNND1, CTRB1, CXADR, CXCL1, CXCL16, DBI, DCDC2, DDX17, DDX5, DHRS3, DNAJB4, DOCK7, DSG2, DSTN, DUSP1, DYNLRB1, ECSCR, EEF1A1, EFHD1,
EGR1, EGR2, EHF, ELOVL7, EMP2, ENAH, ENC1, EPCAM, ERBIN, ERICH5, ERRFI1, ETS2, F11R, F2RL1, FADS2, FGFR2, FLRT2, FMO1, FMO2, FNBP1L, FOS, FOSB, FXYD3, GAB1, GABARAPL1,
GABRP, GADD45B, GAS6, GATA6, GJA1, GNB1, GOLIM4, GSTA3, GSTA4, GTF2A1, GTF2I, H3-3B, HBEGF, HES1, HHEX, HIVEP1, HMGCS1, HMGN1, HNRNPA1, HNRNPA3, HNRNPAB, HNRNPH1, HNRNPH3, HNRNPU, HNRNPUL2,
HSP90AA1, HSP90AB1, HSPA8, IER2, IER3, IFT43, IFT57, IRF1, ITGAV, ITGB8, ITM2B, JUN, KLF10, KLF6, KRR1, KRT18, KRT19, KRT23, KRT7, KRT8, LAMA4, LAMP2, LBP, LRRN1, LUC7L3,
LURAP1L, MACC1, MAFF, MAL, MAL2, MALAT1, MARCKS, MBD2, MBNL2, MBOAT1, MCL1, ME1, MEIS2, MGST1, MME, MYADM, MYL12B, MYL6, MYO1B, NCKAP1, NEDD4, NEDD4L, NFIB, NFIX, NFKBIA,
NFKBIZ, NGF, NHSL1, NME5, NREP, OCLN, OSBPL3, PALMD, PAMR1, PARD6B, PBX1, PCM1, PCNA, PDGFC, PDGFD, PFDN2, PHF3, PHLDB2, PHPT1, PIK3AP1, PKD2, PKHD1, PKN2, PLD1, PLET1,
PLK2, PRKCI, PROX1, PSMB4, PTGR1, PTMA, PTP4A1, PTPRK, RAB7A, RAD21, RASSF9, RBM39, RBM5, RBMS3, RELA, RGS2, RGS5, RHOB, RHOU, RN7SK, RNA28S5, RND3, ROCK2, RSRC2, RSU1,
S100A10, S100A11, S100A6, SCARA3, SCARB2, SCARNA17, SDC4, SEMA5A, SEMA6A, SENP6, SESTD1, SFPQ, SGMS2, SIRPA, SLC28A3, SLC35F5, SLC38A4, SLC5A1, SLC6A6, SMC1A, SMC3, SNHG5, SNORA5C, SNRPD3, SOD1,
SORBS2, SOX9, SPARC, SPP1, SPPL2A, SPTAN1, SPTBN1, SPTLC2, SPTSSA, SREK1, SRSF3, SRSF5, ST3GAL4, STMN1, SYNCRIP, TAGLN2, TBCA, TCF7L2, TGFB2, TGFB3, TGIF1, THBS1, TIMP2, TIMP3, TJP1,
TM4SF4, TM9SF3, TMEM176B, TMEM230, TMEM45A, TMSB10, TNFRSF12A, TPM4, TRA2B, TRIM32, TRIM44, TSHZ2, TSPAN12, TSPAN7, TSPAN8, TTC3, TTR, TUBA1C, TUG1, UBC, UBE2E3, VIM, WFDC2, WSB1, XIST,
YWHAE, YWHAH, ZBTB20, ZC3H11A, ZFAND5, ZFP36

Experiment: SOX9 OE MOUSE GSE34060 CREEDSID GENE 2743 UP
